Organism: Homo sapiens
Source: Harmonizome dataset LINCS L1000 CMAP Signatures of Differentially Expressed Genes for Small Molecules
Set type: small molecule perturbation
Association: gene-small molecule associations by differential expression of gene following small molecule perturbation
Measurement: gene expression by L1000 assay

Increased expression (53):
ASNS, MXI1, PTGES, NMRK1, KRT15, TXNRD1, 1060P11.3, ABHD4, CD86, STC2, SERPINE1, CXCL8, ODC1, MAFB, DDX10, EMP1, LMO4, ANKRD10, UCHL1, LY96, SLC7A11, CREG1, SQSTM1, SFN, IFI30,
AKR1C2, NAMPT, PIR, GCLM, RBM47, FMOD, AKR1B10, SCGB1D2, BNIP3, AKR1C1, CHI3L1, NQO1, STC1, ADIRF, CCNA1, SRGN, MAPKAPK5, LGALS3, ABCB6, NTRK2, IGFBP5, BTG1, PTX3, CHST15, HMOX1,
SLC30A1, JAG1, CES1

Decreased expression (29):
SCGB1A1, CAMK2N1, FABP1, GRIA2, HMGCS2, MAP7, NR2F1, ZIC1, IGFBP7, EPHA3, PRKACB, ALCAM, ADGRG6, GUCY1A1, PHACTR2, WFDC1, MGLL, MCAM, ANXA3, COL9A3, GNAS, TF, GUCY1B1, SLC27A2, PXMP2,
CEACAM1, CPA3, PDP1, CD24

Gene set: BRD-K23027438_-666_HEPG2_6.0_h_10.0_um
